Organism: Homo sapiens
Source: Enrichr library L1000 Kinase and GPCR Perturbations
Set type: genes differentially expressed after knockdown, knockout, mutation or overexpression of the named gene
Resource: https://clue.io/

Up-regulated or higher (300):
F7, SERPINA10, FAM20B, GRIN2C, ANKMY1, EIF2AK1, SUSD5, HSPA2, HTR5A, CRISPLD2, MRNIP, BTBD7, MGAT3, BLK, EIF4G2, DCLK2, TOR3A, ADRA1B, GTF2H4, AMELX, PRM2, RNASET2, HLA-DMA, PVT1, MYEF2,
RNF185, MAPKAPK5, PDAP1, STEAP4, KIR2DL2, GLP2R, RFWD3, FAF1, PRM1, OTUD7B, PDPR, CGGBP1, LRRC36, RRAS, TNP2, GGPS1, ROCK2, STAG2, ITGB1, BCL2, RPS6KA4, CAD, IRGC, NR2C2, TAAR5,
CDK6, SERBP1, LOC100294145, KCNC3, SHCBP1L, IER5, ZNF839, GDNF, ZNRF4, TP53, PRPS1L1, MCM3AP, ADAM3A, ARF1, RBBP9, ADAM2, CWC25, KDM7A, ZNF613, CCDC40, PKD2L2, ZSCAN12, TAS2R9, KIDINS220, PPARA,
KIF25, LMTK2, SPACA9, SPTLC2, ID2B, CLIC4, DPY19L2P2, RPLP0, SLC39A9, OR3A2, PECAM1, SLC25A40, DLGAP1, PKNOX2, MKRN3, USP9X, MUC3B, ZBTB18, VPS4A, CD2AP, TUBA3C, MT4, GARRE1, P2RX3, GVINP1,
YTHDC1, ADAM20, XAB2, MUC8, CEP152, KDM4D, ACTL7B, RECQL5, TBX5, CCIN, HLCS, MYH6, TTC39A, CNNM1, TEX13A, EIPR1, C10orf95, CDX1, EIF5A2, LOC100130331, MATN1, LOC100130741, EPAS1, LOC220077, SLC12A4,
BTF3, RAD17, EEF2KMT, RBMXL2, MATN4, SLC25A10, CRYZ, NRIP2, LZTS1, ACTL7A, ZBTB39, TRIM15, LOC100507284, EIF3A, R3HDM4, CHRND, LSS, GABRG2, TCP10L, HNRNPK, KLF17P1, RIN3, ILF3, DEF6, PRSS23,
ZDHHC3, DOCK6, OSBPL7, SPACA1, LZTS3, INSL6, CYP3A43, HOXB9, ZNF710, EDN2, CDH13, CSNK1G2, CAPN10, TBX1, LOC100287590, ZFAND3, KANSL3, PCDHA2, GRIN2A, NOS3, TMEM185B, THBS2, PRDM12, SIGMAR1, RBM12B,
CREBZF, RELA, REM1, ZNF280B, RAB3GAP2, FCGR1A, PSD4, ZNF391, SLC1A5, IGFBP2, ITFG2, ATF7, MUM1, KLHL29, SLC18A2, AP5Z1, DCAKD, GSG1, KLHL25, VIPAS39, SOCS7, LOC100134713, AKAP3, CYLC1, EFCAB11,
FBXO24, EPHB3, SPINK4, DIPK2B, UBE2G2, PCNX1, C22orf31, SCN2B, ZNF174, PHLDB1, KDM4A, MAP3K13, AGPAT3, FLJ13224, C14ORF56, GCGR, RRP1B, DPY19L1P1, DDX1, MSH3, MAPK11, LOC100131510, SMARCA4, ARGLU1, IL17A,
UBP1, PDCD1, ZNF197, IZUMO4, ARK2N, XRCC5, LILRA4, GLRA1, ACADSB, IL5RA, CCT8L2, XYLB, ZNF221, AQP4, CRACDL, DUSP13B, MLLT1, BMP8A, FAM182B, AASDHPPT, RNF170, RXFP3, ERMAP, COX10, INSL5,
SPPL2B, ZPR1P1, DRICH1, RAB40B, GPR161, HOXD9, ATXN3, NPM1, RASA3, TECR, ZNF337, IVD, PGLYRP1, CKS1B, SCN1B, SLC3A2, SLC1A4, NRDE2, ACTG1, GSTZ1, CNIH1, PGK2, MAP2K2, TNFRSF1B, SPATA1,
BCO1, PPM1F, FLT3, ZC3H14, BCAR3, MTA1, NUDT7, RPS2P45, MMP16, PPARG, PTGDR, TEF, BTK, XYLT2, PTPN21, AFF4, CATSPERB, GPT, RFC5, PHF7, TAF7L, TFAP2B, LUZP2, ASAP2, G3BP2

Down-regulated or lower (300):
AARSD1, ABCA4, ABCC10, ACAT1, ACTR8, ADAMTSL4, ADPGK, ALAS1, ALKBH4, ALOX12, AMOT, ANKEF1, ANKRD26, AP3S1, APBB3, ARHGEF12, ARID1A, ATF7IP, ATG13, ATG5, ATP5MG, AZU1, BARX1, BBS10, BCL2L13,
BEGAIN, BMP4, BORA, C1orf50, C2CD2L, CACNA1H, CADM3, CALCOCO1, CAPN6, CCDC134, CCDC25, CCR8, CD33, CD6, CD7, CENPC, CERS4, CETN1, CFAP70, CHFR, CHRNE, CLEC1A, CLPS, CMA1, CNNM2,
COA3, COPB2, COX5B, CRHR1, CRIP2, CSRP1, CSTA, CTLA4, CYP7B1, DAB1, DCAF8, DENND6B, DGAT1, DHX29, DIS3, DKFZP434A062, DKFZP586I1420, DLEU2, DNAJC8, DOP1A, ECH1, EDEM2, EEF1G, EGLN3, EIF2B4,
ELAC2, ELL, EMILIN2, EML2, EXTL1, F11R, FABP2, FAM234B, FAM50B, FANCL, FBXO22, FKBP4, FNTA, GAL, GALNT6, GCKR, GJC2, GLI2, GLUD2, GNAI3, GNL3L, GNS, GPATCH4, GPR12, GPR137B,
GPR173, GPR21, GPR63, GPR87, GREB1L, GSTA1, GTF2H2B, GTF3C2, GTF3C4, GTPBP1, HACD3, HK2, HLA-G, HMGCR, HOXD13, HRH3, HSD17B14, HTR1D, ICMT, IER3, IGF2BP3, IGSF9B, IL7, INE1, INTS7,
IRAK4, IREB2, JPH2, KBTBD4, KCND1, KCNIP2, KDM5B, KIR2DS4, KIR2DS5, KISS1, KLHL18, KNTC1, KREMEN2, KRT18, KRT37, KRT83, LAPTM5, LEFTY2, LIM2, LOC100128640, LOC100129361, LOC282997, LOC441601, LRRC1, LSM3,
LTC4S, MAB21L4, MAFF, MAP3K3, MAP3K4, MAPK1IP1L, MARCO, MCTP1, MIER2, MIF, MOCS1, MORF4L1, MR1, MRM2, MSR1, MSRB1, MTCH1, MYCN, MYNN, MYO10, N4BP2L1, NADK, NCBP3, NCSTN, NEK4,
NET1, NHLH1, NOP16, NPFF, NPHP4, NRF1, NRIP3, NRP2, NSL1, NT5DC3, NTN1, NTSR1, NUP54, NUP88, OBSCN, ODAD2, OLA1, OPRL1, PAK1IP1, PANK2, PBXIP1, PCBP2, PDGFB, PDK2, PDS5A,
PERP, PEX3, PFDN1, PGAM2, PHKA2, PIK3R2, PIKFYVE, PJA1, PLCH2, PLEKHA6, PLOD2, PLXDC1, PNLIP, PPAN, PPIL2, PPP1R3D, PPP6C, PRDM4, PRDX3, PRKACA, PRLR, PROSER1, PRX, PSMD14, PSMD2,
PTGER1, RAB17, RAB40AL, RABIF, RAX, RCVRN, RGCC, RGN, RND3, ROM1, RPS23, RPS27, RUSC2, SAA3P, SAP18, SARDH, SAXO6, SEC22B, SECISBP2, SENP3, SIK3, SIX5, SLC13A2, SLC28A3, SLC3A1,
SLC8B1, SMUG1, SNTG2, SNX1, SNX13, SPHK1, SPI1, SPTBN5, SRD5A1, ST8SIA5, SYNGR4, TACR1, TACR3, TAS2R7, TCN2, TFIP11, THRB, THUMPD2, TLK2, TMC7, TMED7, TMEM35A, TMEM53, TNK2, TNR,
TP53AIP1, TRAPPC14, TRDMT1, TRIM29, TUSC3, TXNDC9, TXNRD1, UBAP2L, UBE2G1, UBXN6, UMPS, UNKL, UTP25, VENTX, VIM, WWC1, XPA, ZBP1, ZDHHC13, ZFX, ZHX3, ZNF318, ZNF35, ZNHIT1, ZZEF1

Gene set: FZD2 knockdown 96h HCC515
